Organism: Rattus norvegicus
Source: Enrichr library DrugMatrix
Set type: genes differentially expressed in rat or human cells and tissues after a compound
Resource: https://ntp.niehs.nih.gov/drugmatrix/

Up-regulated or higher (304):
Pck1 Jade1 Tmed9 Lrrfip1 Usp2 Sdhb Grhpr Cs Rarres2 Pax8 Acta2 Mrps18b Higd2a Pacsin2 Psma1 Gclc Rps19 Stat3 Hmga2 Ube2f Gnmt Dazap1 Slc2a2 Rps8 Rpl23
Ren Tst Hadhb Cdc42 Etfb Suclg1 Hddc3 Ccnt2 Tmem252 Folr1 Prelid1 Rps6 Mgp Sars1 Stradb Ankrd37 Rps15 Acadvl Selenop Tnfrsf12a C7h8orf82 Cox7b Mcee Slc25a10 Ubqln1
Cth Hmgn1 Gars1 Sptbn1 Oxa1l Ednrb Gabarap Apoe Bpnt1 Atp6v1c1 Timm13 Ybx1 Eci3 Nlgn2 Ehhadh Mrpl43 Cdh1 Bsnd Rpl39 C1qbp Snw1 Rps5 Tpm4 Gda Snrpel1
Krt7 Cyp2e1 Upb1 Hnrnpa1 Decr1 Gldc Gpx2 Ak4 Slc22a12 Apcs Card19 Rps10 Atp6v1c2 Gstm1 Fabp4 Hprt1 Itgb1 Lhpp Tns1 Ptprj Ctsc Lamtor2 Vnn1 Atp5f1c Emc3
Ube2g1 Id1 Ldhb Kcna2 Atp6v1f Cryab Atp5mc2 Arid2 Rpsa G6pc1 Fam20c G0s2 Popdc2 Tmed10 Slc38a3 Vmp1 Nedd4l Sdcbp Rbm3 Tnfsf12 Nudt4 Cops4 Psmd4 Cd63 Hadh
Rpl29 Slc27a2 Mrps35 Aldh6a1 Dnajc8 Lsm14a Acox1 Cpt1a Slc13a2 Ptgds Acsl1 Eif3g HIAT1 Epcam Anp32a Nob1 Slc7a9 LOC685548 Cyb5a Rad23b Rhoa Tpt1 Phb2 Cox17 Emc2
Kti12 Polr2i Tomm22 Aifm1 Podxl Mif Ndufb10 Timm17a Mgst1 Akr1b1 Npm1 Atp6v0b Cldn7 Pnpla2 LOC120102456 Acaa2 Esd Acaa1b Odc1 Tcp1 Slc25a25 Gnb1 Pigr Rnf5 Sf3b2
Eps8 Mrpl15 Taldo1 Ube2b Hand1 Ipo7 Eif4a1 Tsc22d4 Myh9 Ddx6 Tor1aip1 Glyatl2 UGT1A6 Cipc Rpl10 Gdi2 Cldn3 Smim14 Nop53 Selenbp1 Ctsf Glod5 Ndufs2 Napa Rps17
Rbm39 Creld2 Acsl4 Nptxr Hspa8 Anxa1 Cp Rnasek Bmp4 Prodh1 Larp4b Atp6v1a Inhbe Lamp1 Dgat2 Uqcrc2 Gstp1 Adtrp Wfdc2 Tmem147 Fkbp5 Comt Hspa5 Rpl12 Rps20
Nipsnap1 Dab2ip Id3 Ctsd Rpl10a Nr1d2 Paics Cidea Ubl3 Wls Igfbp3 Maf Tmem150a Manf Sert1 Creg1 Cmbl Ugdh Rps3a Dnajb9 Slc3a2 Stmp1 Ephx2 Klk1b3 Ppp2ca
Cib1 Cert1 Nr0b2 Atp1b1 Ndufb11 Herpud1 Rbp1 Pcbp1 Csde1 Tubb4b Slc4a1 Banf1 Ctsl Scd2 Etf1 Adh1c Glul Eif3h Spp1 Rraga Eef1b2 Acadl Nat8f3 Lyplal1 Use1
Etnk1 Ephx1 Cdv3l1 Ppp2cb Slc6a18 Acsl3 Txnip Nus1 Gstt3 Atad1 Uqcrh Coprs Smagp Minpp1 Ivd Tacr1 S100b Plpbp Pfdn2 Rnf181 Ddx27 Pecr Slc4a4 Tmbim6 Fhl1
Vegfa Idh3g Eef1g Cstb

Down-regulated or lower (296):
Cyp2c11, S100a13, Nid2, Tpcn1, Clns1a, Ppp1cc, Cltrn, Gclm, Ptcd3, Abhd14b, Slc25a30, Bmal1, Tgoln2, Thada, Pttg1ip, Setd3, Fcgrt, Marcks, Scrn2, Cdc50a, Tagln2, Acadm, Skap2, Tmed7, Tmem50a,
Sgta, Hnmt, Crym, Itm2c, Enpep, Hspe1, Igsf11, Rpl6, Flna, Cotl1, Calm3, Cops2, Yipf1, Pitpnb, Sesn1, Kiaa1191, Tff3, Tmem223, Arl2bp, Dctn5, Nedd4, Prss8, Psat1, Anpep, Nomo1,
Kmt5c, Lgals3bp, Stt3b, Atp5po, Inpp5f, Nek7, Scoc, Acsm2, Polr2f, Aqp7, Gal, Cndp1, Cx3cl1, Cisd1, Ranbp1, Mtmr11, Sdhd, Zfp36l1, Eef2, Pts, Ddc, Calm2, Macroh2a1, Bckdk, Nlrp6,
Aif1, Nedd8, Slc22a1, Mrps33, Nit1, Slc7a12, Bend5, Mrps23, Cd74, Fbln5, Atrnl1, Entpd4, Slc22a18, Ltbp4, Cycs, Ndrg1, Dpp7, LOC103690178, Vdac3, Gucy1b2, Gtf2b, Pgam1, Abhd14a, Lgalsl, Retsat,
Ppp1r1a, Dram2, Proc, Txn1, Pklr, Pfdn5, Spp2, Bsg, Scnm1, Cdo1, Hao2, Cxcl12, Cbx6, Fgf9, Ncbp1, Ndfip1, Cryz, Lmcd1, Samm50, Med1, Trim35, Crtap, Dao, Acp5, Acy1,
Gpx3, Gsta2, Slc6a8, Gpm6a, Fbp1, Immt, Gsta3, Xylb, Hsbp1, Adora3, Strip1, Col4a1, Manba, Haao, Anapc5, Psph, Clp1, Wbp2, C5h1orf210, Chpt1, Smad5, Cyb5b, Src, Cog2, Iah1,
Mrfap1, LOC302085, Mpc1, Pnp, Dpys, Klc1, Rida, Fth1, Furin, Fahd2a, Gbe1, Shisa5, Me1, Pxmp4, Ninj1, RGD1565889, Selenof, Sod1, Rpl32, Fmo1, Calml4, Mdh2, Prdx2, Ndufb8, Msrb1,
Mtarc2, Plcg1, Bnip3l, Park7, Aspa, Adss2, H1f0, Abca2, Wsb2, Sostdc1, Tyrobp, Atp6ap2, Rps11, Dnpep, Dpp4, Ces1c, Grn, Acat1, Irf7, Ankrd13c, Tnc, Gc, Tgm2, Rbbp7, Dock8,
Parp16, Sparc, Ndufa10l1, Tln1, HIST1H4B, Hsd11b2, Lage3, Espn, Dcxr, Slc45a3, Slc29a3, Akr7a3, Tceal9, Ehd1, RT1-Da, Ndufa5, Raly, Slco1a1, Plbd2, Hspa4, Dek, Cfl1, Ap2m1, Zdhhc16, Pabir1,
Bkgd, Gng13, LOC690109, Pgk1, Tmem14c, Rab29, Aadat, Swi5, Echdc2, Gatm, Dio1, Fmo3, Ypel3, Urod, Copz1, Irf2bpl, Slc3a1, Cops9, Dusp7, Slc19a1, Ahcy, Hbs1l, Lactb2, Inmt, RGD1564906,
Slc7a7, Armc10, Slc16a1, Fos, Lrp2, Pcolce, Col4a5, Slc39a8, Slc22a2, Ankrd10, Kank1, Txndc15, Pnrc1, Pdia3, Map4k3, Psme1, Lyz2, Slc35b3, Eif4g2, Nrep, Bri3, Camk2n1, Igfbp5, Hnrnpm, Umod,
Htra1, LOC100910973, Nme2, Col6a3, Cela1, Nit2, Ldhd, Nherf1, Ibsp, Defb1, Psme4, Pah, Rab11a, Atp5f1a, Egf, Btg2, C18h18orf32, Tagln, Ethe1, Scp2, Pmpca

Gene list: 4-Nitrobenzoic Acid-1470 mg/kg in CMC-Rat-Kidney-3d
